Experiment: GATA6 KO MOUSE GSE11165 CREEDSID GENE 1165 DOWN
Species: Mus musculus (genes given as human orthologs)
Database: ChEA3 benchmark signatures
Content: genes that go down after a single transcription factor is knocked out, knocked down or overexpressed (GEO study)

Genes (287):
IDI1, EID1, AZIN1, TIMP3, RNF145, CAPN2, GJA1, TSPAN13, HPCAL1, TXNIP, ICAM1, EIF5A, NEXN, SEPTIN7, AKAP12, H19, CPM, PHYH, NCKAP5, EPAS1, MFAP4, HSP90AB1, SRGN, PXDN, GIMAP4,
NDST1, LAMC1, VDAC2, PALS1, WDR45, NNAT, RDX, KANK2, GDE1, ACTR3, EGFL6, KLF15, PDPN, TKT, SLC25A5, SCNN1G, SPTAN1, SECISBP2L, PRDX6, CD34, VCP, RPL35, PECAM1, JUN, ELN,
CFL1, LMO2, CSGALNACT2, HNRNPA3, TALDO1, WNK1, GPRC5A, PPP1R3B, RASL11B, GPX3, CLK1, ALAS2, ATP6V1G1, GNAI2, CSRP1, RBMS1, MKI67, CDH11, KRT8, RBM45, ITGA6, RAP1B, COL4A2, SNRPD2, FLNA,
CYC1, RAN, PLVAP, BEX4, TBX2, ZFYVE21, ABHD17C, NEDD4, PLTP, FSTL1, EEF2, VNN1, OXCT1, VIM, CTTNBP2NL, LRRC58, RACK1, MID1IP1, CAP1, ILK, MYL6, IER3, GNG11, AFAP1L1, RBP1,
MYL12A, RPL8, TAGLN, DAG1, DDB1, PPP1CC, BRI3, FTH1, IGF2R, MYH14, ABCA3, RPLP2, TMSB4X, IGFBP6, SNRK, ACTA2, MCL1, GADD45G, RPS11, ADAM9, CALM1, CLDN5, LBR, SCN7A, NME2,
LGALS1, RPL13A, PARD6B, DBI, CDKN2B, RPS19, RPL22L1, CRIP2, CALM2, LAMA3, COX4I1, CCT2, IQGAP1, FKBP1A, COL13A1, APLNR, ERRFI1, TMEM204, MYADM, SNHG6, PHLDB2, XIST, TUBA1B, PTMA, S100A16,
VCL, CAVIN2, NR1I4, HNRNPA0, SLC34A2, PTGR1, RAMP2, CYCS, SEPTIN4, SERPINB9, RHOB, KRT7, SFTPC, RPL11, NRP1, WWTR1, AQP1, GNB2, YWHAE, CAV1, ATP6V0D1, CLIC5, TINAG, AKAP5, SNX3,
CALCRL, TJP1, PLPP3, SMC4, GALNT18, ALAD, GIPC2, SCGB1A1, LOX, LYVE1, ECSCR, RPL4, NDUFS2, TPM4, AGER, FRMD4A, RAC1, SLC39A8, HOPX, DPYSL2, ACTG1, TPM3, LAMP1, MUC1, CD93,
F2R, RPS10, RPL22, CLU, HS2ST1, PALM2AKAP2, RPS12, COL4A1, BEX2, SERPINH1, EMP2, TGM2, RPL26, AQP5, UBL3, ACTN4, KLF4, YBX1, SPARCL1, ARPC2, AGRN, LPCAT1, MEST, DDX3X, NDNF,
FBN2, PPID, EIF4H, CTNNA1, KRAS, ACTB, COX6C, FBLN5, PCNA, NCKAP1, ENPEP, MYH9, IFI30, EIF3K, MYO1C, EIF3F, GSN, FABP5, FNBP1L, GPX1, PACSIN2, MPC1, FAU, NPNT, CLIC3,
MTCH1, ETS2, NR2F6, CDIPT, CLDN18, MSN, TMSB10, VEGFA, POSTN, HMGCS1, COL6A3, RNASE4, CNN2, LGI3, ANXA5, RGCC, RPL19, RPL28, HSPA8, ICAM2, COL4A4, TGFBI, ANO1, RPS15, COX5A,
TSPAN8, ATP5F1B, MATN4, YWHAB, EIF3G, ADH1A, PCBP2, PMP22, PSMD8, PPP1R14C, TNS3, ANP32B
